CPC006 HCC515 24H-le 135-20.0
Homo sapiens, Enrichr library LINCS L1000 Chem Pert

Set type: genes differentially expressed after treatment with a drug or compound
Resource: https://clue.io/

Up-regulated or higher (26):
CHD8, CCR9, XPNPEP2, DBH, GLP2R, ARHGAP19, HEMK1, CAPN10, MVB12B, ARHGAP25, UTP14A, HDAC6, CCDC144A, CCL25, SYDE1, SYK, KBTBD2, APOE, AQP1, HOMER2, BAP1, ASRGL1, BDH2, CREB1, C6orf62,
HDC

Down-regulated or lower (15):
COMMD8, CRYGC, CRYGB, BAD, OXCT1, REEP4, DAPK1, SNHG20, TFDP1, NPEPL1, DAXX, COX7B, RPA1, COX7A2, MELK
